# CPC005 HT29 24H-l-168,049-10.0

Organism: Homo sapiens
Source: Enrichr library LINCS L1000 Chem Pert
Set type: genes differentially expressed after treatment with a drug or compound
Resource: https://clue.io/

Up-regulated or higher (44):
ABCC8, ADH5, ANKRD12, AP3S2, ASRGL1, ATP6V0E1, ATRAID, B3GALT1, BNC2, BTF3P11, C2CD5, C5, CALM1, CASKIN2, CD81, CDK10, CEP135, CEP97, CLN3, COCH, COL19A1, COPS7B, COPS8, ECEL1, EDA2R,
EP300, FBXO9, GRID2, IKBKB, ITGBL1, JUN, NEU2, NPAS2, POU3F2, PPP1R14B, PROS1, RAD51C, RPAP1, RRN3, SMC1A, SNCA, SOX11, TAF6, VCAN

Down-regulated or lower (34):
- AHCYL2 (adenosylhomocysteinase like 2)
- ALDH9A1 (aldehyde dehydrogenase 9 family member A1)
- ALDOA (aldolase, fructose-bisphosphate A)
- ART3 (ADP-ribosyltransferase 3 (inactive))
- CAPN1 (calpain 1)
- CASP1 (caspase 1)
- CDC42 (cell division cycle 42)
- CLEC1B (C-type lectin domain family 1 member B)
- DRD3 (dopamine receptor D3)
- EGFR (epidermal growth factor receptor)
- GATA3 (GATA binding protein 3)
- HES1 (hes family bHLH transcription factor 1)
- ITGA2B (integrin subunit alpha 2b)
- JMJD6 (jumonji domain containing 6, arginine demethylase and lysine hydroxylase)
- KRIT1 (KRIT1 ankyrin repeat containing)
- KRT31 (keratin 31)
- LMAN1 (lectin, mannose binding 1)
- MAP3K4 (mitogen-activated protein kinase kinase kinase 4)
- OXA1L (OXA1L mitochondrial inner membrane insertase)
- PGRMC1 (progesterone receptor membrane component 1)
- PRPF18 (pre-mRNA processing factor 18)
- SEC61A2 (SEC61 translocon subunit alpha 2)
- SMAD3 (SMAD family member 3)
- SNTB2 (syntrophin beta 2)
- ZNF329 (zinc finger protein 329)
- ZNF783 (zinc finger protein 783)
- ZNF787 (zinc finger protein 787)
- ZNF79 (zinc finger protein 79)
- ZNHIT2 (zinc finger HIT-type containing 2)
- ZNHIT3 (zinc finger HIT-type containing 3)
- ZNHIT6 (zinc finger HIT-type containing 6)
- ZSCAN12 (zinc finger and SCAN domain containing 12)
- ZYX (zyxin)
- ZZEF1 (zinc finger ZZ-type and EF-hand domain containing 1)
